Organism: Homo sapiens
Source: CM4AI KOLF21J CRISPRi Gene Perturbation Atlas, Harmonizome

Up-regulated genes (234):
ABCB11, ABCC3, ABHD15, ACKR1, ADGRF5, AIPL1, AKNAD1, ALOX15, AMIGO1, AP3D1, ARHGAP30, ARK2N, ARR3, ASB15, ATP5MGL, ATP6V1A, B3GNT2, BIRC3, BLNK, BLOC1S3, BMX, BTBD6, BTG4, C11orf86, C22orf31,
C22orf42, C2orf78, C3orf80, CALHM5, CALML6, CAPN11, CCDC38, CCN6, CD200R1L, CD69, CD8A, CEACAM21, CHRD, CIMIP2B, CLTCL1, CNDP1, CNGB3, CNOT4, CNTNAP4, COL11A2, COL4A1, COMP, CPED1, CPHXL2, CRB1,
CRYAB, CRYGA, CYBB, DENND6B, DGAT2, DLG2, DPP10, DPRX, DSG3, DUSP18, DYDC1, ECEL1, EFHB, EHD2, ERVV-2, F2RL3, FAM161B, FAM163A, FBXO40, FCMR, FGF22, FKBP6, FOSB, FOXP3, GARIN6,
GATA1, GET4, GFI1B, GFRA3, GIMAP1, GJA4, GKN2, GLRA3, GNG4, GPATCH11, GPR83, GPRC5D, HAMP, HBZ, HCLS1, HDIP1, HECW1, HK3, HMX1, HSPB6, HSPB9, HTR1E, IL22RA1, IRF4, IVD,
KCNC2, KCNN4, KLHL20, KLK11, KY, LAMTOR1, LOC124900192, LOC124904542, LOXL4, LPO, LRRC39, LRRC8E, LRRIQ4, LTK, LY6G6C, MAG, MAGED4, MB, MED25, MESP1, MGAM, MGAM2, MINDY4B, MPL, MXRA5,
NACAD, NAT16, NDP, NHLRC4, NKPD1, NOX3, NPPA, NRSN1, NXPH3, OPLAH, OPN1LW, OR14A16, OR1R1, OR2A42, OSBPL3, OVOL3, PDCL2, PEAK3, PI15, PITX2, PNPLA1, PODN, PON1, PPP1R3C, PRG2,
PRR29, PRSS36, PSTPIP1, PTGFRN, PTPN22, PWWP3B, PXMP2, PXT1, PYGO1, RAB7B, RASAL3, RBBP8NL, RBM46, RGPD8, RIN1, RNF148, RNF213, RUFY4, RUNX3, RYR2, SACK1E, SEC14L3, SERINC5, SETD6, SH2D6,
SH3TC1, SIGLEC15, SKOR1, SLC15A4, SLC16A11, SLC26A4, SLC26A7, SLC35D3, SLC35F1, SLC36A3, SLC38A8, SLC6A2, SLX1B, SMIM41, SMIM45, SPATA32, SPATS1, SPDYC, SPEM1, SPINK9, SRCAP, SRP54, STARD6, STRC, SULT6B1,
SYCE3, TAF9B, TAGLN, TAX1BP3, TBX15, TCEAL7, TDO2, TEKT2, TEKT5, TGM3, TIGD3, TM6SF2, TMC2, TMEM171, TMEM40, TMOD4, TNNI1, TTC9B, TTLL8, UPK3B, VCX3A, VWA5B2, WDFY4, WFDC6, XKRX,
YIPF7, ZC3H10, ZC3H11B, ZGLP1, ZNF100, ZNF267, ZNF534, ZNF699, ZNF804B

Silenced gene: RAD51B
